Perturbed factor: HMBOX1 (DataSet_02_58)
Species: Homo sapiens
Database: KnockTF
Method: differential expression after knockdown or knockout of a transcription factor or cofactor; direction is not given

Most changed genes, in the source's order (500):
GSTM5, PRDM16, MMEL1, A2ML1, EXD1, NKD1, SULF2, SDK1, ZNF385D, ACTG2, TMEM132A, MYL11, KRT78, DENND2D, DLGAP2, PROM1, OR4N3P, RPL31P11, MED12L, RASD2, ATP6V0A4, TBC1D28, CHGA, PDGFRB, OTOF,
BCAR4, PLPP3, TEX12, PLPPR5, KCNQ2, CIMIP5, TXLNB, PLD5, ABHD12B, EPS8, PTPRD, AIRE, ASB5, SLC6A10P, GFPT2, HTR2B, SNTG1, TMEM108, ACTC1, KIRREL1, OR2B11, DNAH7, TECTA, LIN7A, PPP4R4,
CHRM2, DNAH11, ZNF682, KRT42P, MUC6, SLC5A11, PRDM9, FAM187B, SLC6A7, NKAIN4, LGI1, VSX2, CACHD1, GOLGA6L6, OR5AK2, TAS1R2, SFTPA2, TGM5, ENTREP2, ARHGAP20, COL22A1, PEX5L, GRM2, DCLK1, FAM66B,
EDA2R, CLIC6, DRGX, CD5, TFEC, CSMD2, ABCB11, IGDCC3, ANKS1B, HKDC1, H2BC3, NID2, ERBB4, ZNF648, SLC22A12, SPAG11A, IHO1, BMP4, ADAM12, BTBD6, KCNK4, OR2T2, UST, DUOXA1, OXER1,
OR52B2, PROC, CEACAM22P, RIMBP2, KIAA1755, OLFML1, KCNIP3, CIMAP1A, PRTN3, HS3ST6, PCDHGA12, DLX6, MYO1B, PPFIA2, ASB15, ABCA1, SLITRK1, SLIT3, ZBTB7C, TMPRSS12, LGALS17A, LOC285593, ADRA2B, XKR5, PRR5L,
NOVA1, SLC7A14, ATRNL1, PDE10A, LINC02908, ARMS2, CLDN14, COL16A1, MYO5C, SYT6, SCN7A, IRF4, KCNF1, NIPAL4, SLC47A2, CD300E, RTL9, ACR, CIMIP2A, EPHA4, DYDC1, TTC22, ACSM5, ALOXE3, DNAH2,
WNT9B, OR10H5, SLC6A3, RSPH10B, IGSF9B, ATP1A4, FHOD3, MMRN1, KLK11, ACP7, KRT6B, C11orf87, LOC100130950, DUSP26, DLEC1, BTNL2, KCNJ10, TLL2, RBMXL2, MS4A10, KCNJ18, ADAD2, KCNQ1, CPNE6, FERMT1,
IL1RN, SUSD4, FRZB, KLHL30, DMBT1, SLC12A3, C7, NCF1B, CNGB3, RD3, PAX7, FBLN1, IZUMO2, SERF1A, IL21R, HS3ST5, EPS8L3, PRSS42P, SLC25A2, SNAP91, SAMD14, RYR3, GAS7, TRDN, CTNNA2,
PADI4, PODN, PIGR, SLC45A2, LOC283038, LOC283194, TEKT5, IBSP, PSG9, SELENOV, TSGA10IP, NTN4, SLC46A2, DMGDH, CNGA3, SCN1A, TEKTL1, FHIP1A, OR1F1, IL1RAPL2, SULT1C5P, TSPAN12, TMEM270, ITLN1, RPSAP52,
FAS, CETP, LRGUK, TGFBR2, BRDT, SCNN1B, STYXL2, TMEM132C, LMO3, C1orf21, CHRNA1, TMEFF2, GRIP1, COL3A1, SIGLEC7, GAB4, ZNF469, LOC100288748, CCN5, LRRN4CL, JCHAIN, VSNL1, BARX1, FAM50B, PLEKHG4B,
HTR3A, PIK3R5, CD6, ARHGAP31, AANAT, MSGN1, LAD1, DNAJB8, ACMSD, ROBO4, NLRC5, PTPRM, GRAMD1C, ADAMTS2, CDH18, PLA2G4D, ABLIM2, FRMD1, KIF26A, GLP1R, CD180, PAQR5, ESPNL, EGFR, LGI2,
SLC45A1, XIRP2, CAGE1, SLC26A9, PCSK1, KCNA2, ARHGEF37, LOC100288570, ACOT1, LCTL, DPYD, PSG7, EID3, PCDHA3, GAS2L2, KRTAP17-1, PSMB11, NOX5, GASK1A, CRYBB1, ARHGAP40, LRTM2, SCN4B, ALDH1A3, MRAS,
SPATA13, KRTAP5-2, SLC1A7, KCNE4, SPOCK1, GBP4, TDRD10, KRT77, FAM180A, ETV3L, C8orf74, FRMD4B, THNSL2, TMC1, CD8B, CD163, VPREB3, NECTIN1, CIROZ, CCL5, C4BPA, MTUS2, PAX3, STAMBPL1, RNF175,
DRD2, MKX, GUCY1A2, C9orf43, XIRP1, ACTBL2, GPC6, CCDC60, LIAT1, OTOAP1, TSPAN18, GIMAP1, HAL, MAGEA10, NTF3, JAG1, CCL25, LOC100289650, IP6K3, NCF1C, IGLL5, NRXN1, SIGLEC14, MYO7B, ITPK1-AS1,
KCNA4, CXCL12, LOC283332, DNAJB13, DPEP1, FGF21, PPARGC1A, MUC5B, MATN4, GLT1D1, FAT3, LSAMP, FAM163B, LDLRAD1, NPFF, ADARB2, DOK7, GATA4, TM4SF5, GNGT1, EGR2, SGCE, GADL1, DZIP1L, LINC03040,
MBP, TARM1, PPP1R1A, RHOD, HOXA3, POU2AF1, FOXD4L5, EFNA5, XKR9, C16orf90, TCP10L2, CTSE, HGF, ST3GAL6, MPP4, KLF8, MAPK10, CA6, UNC80, ZNF114, TMEM132E-DT, LOC100128239, LOC338963, GRIK3, SPNS3,
SALL4, PRKCH, PRSS48, DKKL1, TRIM42, PAK5, CHRNA2, TSPAN1, SLCO3A1, ENOX1, CDH13, PLA2G2A, CACNB2, ARHGEF4, TPSAB1, DUOX2, MB, GJB4, CCL27, STOX2, ABCA4, SPEF1, TPO, MYOG, VWA5B1,
TIGIT, C10orf105, LINC02249, NELL2, EPHA2, DHRS9, SLC4A4, RUFY4, C1orf210, MPO, IGFBP3, SLC22A8, SPAG17, PXT1, MYT1L, EGFL6, MT3, PROM2, TEX44, APOA1, COL21A1, OR7A10, GFAP, KIAA0319, LINC02389,
MSR1, AMOT, SP140, IGSF21, CACNG3, CACNA1G, TRPM3, CRTAC1, SEZ6L, NOBOX, NID1, CLDN10, IFI44L, PRDM5, ASXL3, LRRC4C, TMEM132D, ADAMTS1, ADAMTS5, ESYT3, LMOD3, EBF1, LINC01600, HDX, DPP10,
IGSF22, C11orf42, TLE1, STUM, TEX13A, FXYD3, KCNK17, TMEM59L, PPARG, SORBS2, APOL5, ISLR2, SYCP3, FLI1, OR7G1, AGT, RLBP1, CTTNBP2, PLCH2, ADCY5, FCRL6, ADH1B, BPESC1, SPSB4, FRMD6
